Organism: Homo sapiens
Source: Enrichr library LINCS L1000 Chem Pert
Set type: genes differentially expressed after treatment with a drug or compound
Resource: https://clue.io/

Up-regulated or higher (35):
- CCDC92 (coiled-coil domain containing 92)
- CRTAP (cartilage associated protein)
- ZPBP (zona pellucida binding protein)
- ZNRF4 (zinc and ring finger 4)
- POLR1HASP (POLR1H antisense, pseudogene)
- CPNE6 (copine 6)
- LY75 (lymphocyte antigen 75)
- ZZZ3 (zinc finger ZZ-type containing 3)
- ZNF839 (zinc finger protein 839)
- ARHGAP15 (Rho GTPase activating protein 15)
- MAT2A (methionine adenosyltransferase 2A)
- ZNF84 (zinc finger protein 84)
- UBR7 (ubiquitin protein ligase E3 component n-recognin 7)
- EDA (ectodysplasin A)
- FRZB (frizzled related protein)
- ZP2 (zona pellucida glycoprotein 2)
- DUSP6 (dual specificity phosphatase 6)
- ADH5 (alcohol dehydrogenase 5 (class III), chi polypeptide)
- IDUA (alpha-L-iduronidase)
- NEU2 (neuraminidase 2)
- ZNF93 (zinc finger protein 93)
- KDM5B (lysine demethylase 5B)
- CCND1 (cyclin D1)
- ME2 (malic enzyme 2)
- HNRNPA3 (heterogeneous nuclear ribonucleoprotein A3)
- ZNHIT1 (zinc finger HIT-type containing 1)
- ZZEF1 (zinc finger ZZ-type and EF-hand domain containing 1)
- DDX42 (DEAD-box helicase 42)
- DKFZP434A062 (uncharacterized LOC26102)
- COCH (cochlin)
- DEXI (Dexi homolog)
- ZRSR2 (zinc finger CCCH-type, RNA binding motif and serine/arginine rich 2)
- ZYX (zyxin)
- ZSCAN12 (zinc finger and SCAN domain containing 12)
- ACTL7A (actin like 7A)

Down-regulated or lower (29):
ADM ANXA2P1 ANXA2P2 ARHGAP6 ATP2B3 BNIP3L CCN2 CYSLTR2 EDA2R ELAVL1 EZH2 FAM182B FUCA1 HADHA KIF5C MCUR1 NAV2 NPAS2 NPR2 NR3C1 PLXNA1 PRPF18 RFPL2 RFX1 RGS5
RPL18 TARBP1 ZWINT ZXDB

Gene list: CPC011 VCAP 24H-delta1-hydrocortisone 21-hemisuccinate-10.0
